Organism: Mus musculus
Source: Enrichr library SysMyo Muscle Gene Sets
Set type: genes differentially expressed in disease samples or models against controls
Resource: http://sys-myo.rhcloud.com/

Up-regulated or higher (158):
Saa3 Tmem140 Ctsd Nmi Cd274 Lpin1 Csf2rb2 Vegfd Pisd Irf9 Psme1 2610035D17Rik Agrn Ubd Rnf213 2200002D01Rik Erap1 H2-K1 Nrtn Icam2 Pfkfb3 Cpt1a Psmb9 Irf1 Ifitm1
Hgs Clec2d Tacc2 Rilpl2 Zbp1 Gbp7 Prom1 Tagln2 Cxcl10 H2-T13 Tmem176b Ccndbp1 Pip4p1 Ifitm2 Nfkb2 Atf6b Pecam1 Usp18 Parp12 Calr Gpam Enpp4 Slc43a1 Tlr1 Irf7
Upp1 Nfkbie Tapbp Nfkbia Bst2 Lcn2 Ifi35 Adgre4 Exoc7 Lbp Ecscr Ifngr1 Gpx3 Tapbpl Tmem176a Chi3l1 Ly6a Cp Cxcl13 Tgm2 Nherf1 Oasl2 Icam1 Xaf1 Lgals3bp
Ifit2 Piezo1 Ifitm3 Pdk4 Tap2 Parp14 Rbm43 Plac8 Vcam1 Parp9 Trem3 Stap2 Nkg7 Hsd3b7 Pir Ormdl2 Adar Bcl6b Serpinb9 Tnfsf10 AW112010 Sf3b6 Slc43a3 Ccl5 Saa1
Plscr3 Gbp3 Pilra Abhd4 Scn4b Ripk3 H2-T24 Vwa5a Ctla2b Cd14 Ifit1 Ralb Ptpn6 Gda Ube2l6 Gbp2 Adgre1 Pik3cg Cebpd Phf11d Trafd1 Flvcr1 Mx2 Cldn5 Itgb2
S100a9 Gbp2b Gimap4 Sting1 Chil3 Tspan4 Htr3a Itgal Cxcl9 Nat2 Cxcl16 S100a8 Skap2 Ifi44 Trim63 Casp12 Trim30a Rtp4 Itgax Lrg1 Zc3hav1 Stat3 Psmb8 Marcksl1 Gsdmd
Fbxo32 Vcp Nagpa Ctla2a Ctsl Trim25 Dtx3l Rassf4

Gene list: MGS1381 Murine muscle 1d post treatment TLR4 agonist Alum v control PBS treated GSE43373
Study: GSE43373
